flucytosine-3073
Homo sapiens, Harmonizome dataset CMAP Signatures of Differentially Expressed Genes for Small Molecules

Set type: small molecule perturbation
Association: gene-small molecule associations by differential expression of gene following small molecule perturbation
Measurement: gene expression by microarray

Increased expression (99):
SFTPA2, GNG3, SCLY, CILP, TREML2, DNAH17, ZNF444, CHRNB3, RIPOR2, SSPN, NRCAM, MYL10, APOC4, MAP4, ERN1, TRBC1, HROB, ARRB1, EML3, SPHK2, SMURF1, MTHFR, ZNF771, FXYD3, PPIL2,
CFAP410, COBLL1, PSEN2, SHMT1, DNPEP, TRIM3, ZNF609, ATP7B, KCNQ3, ETV1, GRIP2, SEL1L, ACTG2, JAG2, B4GALT1, GDF10, LAMC3, DPEP2, FCGR3B, CHRNE, CPTP, DNAJB5, FBP1, MLH3, CD300A,
ATP6V0A2, ICOSLG, SYN3, EEF1A2, INVS, MAX, VASH2, PCDH9, DSCAM, CXXC4, EGR4, PLEC, CARD14, LTBP1, DOK5, KPLCE, ZNF185, PPP2R2B, SLC7A9, DMP1, PLA2G2E, ZNF518A, RAD21L1, INO80B, BMP1,
TTLL3, CDH11, ATP10A, MXD4, PTGER3, SAG, AGFG2, ALDH1L1, FJX1, HLA-DPA1, DDX51, GNA11, LRP5, GLRA1, SORBS3, MUC1, SPATA2L, XRCC3, PTGDS, GPC4, CCDC170, PKNOX1, ST6GAL1, MYT1

Decreased expression (98):
- HEMK2 (HemK methyltransferase 2, ETF1 glutamine and histone H4 lysine)
- FRS2 (fibroblast growth factor receptor substrate 2)
- FKBP9 (FKBP prolyl isomerase 9)
- MKRN3 (makorin ring finger protein 3)
- H1-5 (H1.5 linker histone, cluster member)
- GNG7 (G protein subunit gamma 7)
- GID4 (GID complex subunit 4 homolog)
- C1QTNF3 (C1q and TNF related 3)
- SLC68A1 (solute carrier family 68 member 1)
- H4C4 (H4 clustered histone 4)
- LOC390998
- MX2 (MX dynamin like GTPase 2)
- IFIT3 (interferon induced protein with tetratricopeptide repeats 3)
- PPDPF (pancreatic progenitor cell differentiation and proliferation factor)
- THAP10 (THAP domain containing 10)
- STAP1 (signal transducing adaptor family member 1)
- TRAPPC14 (trafficking protein particle complex subunit 14)
- PITPNM1 (phosphatidylinositol transfer protein membrane associated 1)
- KLF3 (KLF transcription factor 3)
- KLHL28 (kelch like family member 28)
- DEPDC1 (DEP domain containing 1)
- EXOC6B (exocyst complex component 6B)
- PDGFD (platelet derived growth factor D)
- ZNF701 (zinc finger protein 701)
- SMA4
- MVD (mevalonate diphosphate decarboxylase)
- RNF141 (ring finger protein 141)
- ZNHIT2 (zinc finger HIT-type containing 2)
- TMEM62 (transmembrane protein 62)
- HLA-DMA (major histocompatibility complex, class II, DM alpha)
- ARMC7 (armadillo repeat containing 7)
- PLTP (phospholipid transfer protein)
- CHRNA5 (cholinergic receptor nicotinic alpha 5 subunit)
- TAB1 (TGF-beta activated kinase 1 (MAP3K7) binding protein 1)
- CDADC1 (cytidine and dCMP deaminase domain containing 1)
- KCNMB1 (potassium calcium-activated channel subfamily M regulatory beta subunit 1)
- NECAB3 (N-terminal EF-hand calcium binding protein 3)
- KLHL27 (kelch like family member 27)
- LSM14B (LSM family member 14B)
- RHBDF2 (rhomboid 5 homolog 2)
- LY6E (lymphocyte antigen 6 family member E)
- LIMD2 (LIM domain containing 2)
- WDR33 (WD repeat domain 33)
- H4C5 (H4 clustered histone 5)
- CEP72 (centrosomal protein 72)
- GCH1 (GTP cyclohydrolase 1)
- SLC3A1 (solute carrier family 3 member 1)
- GDAP1 (ganglioside induced differentiation associated protein 1)
- ZNF350 (zinc finger protein 350)
- MFSD6 (major facilitator superfamily domain containing 6)
- GPR132 (G protein-coupled receptor 132)
- PRKCZ (protein kinase C zeta)
- NOCT (nocturnin)
- MYO5C (myosin VC)
- ASPN (asporin)
- SLC8B1 (solute carrier family 8 member B1)
- FOXO4 (forkhead box O4)
- PSG4 (pregnancy specific beta-1-glycoprotein 4)
- ZNF552 (zinc finger protein 552)
- MB (myoglobin)
- IL1RAPL2 (interleukin 1 receptor accessory protein like 2)
- NPFFR1 (neuropeptide FF receptor 1)
- GNRH1 (gonadotropin releasing hormone 1)
- NOD2 (nucleotide binding oligomerization domain containing 2)
- FGL1 (fibrinogen like 1)
- ZNF345 (zinc finger protein 345)
- NINJ2 (ninjurin 2)
- CCDC9 (coiled-coil domain containing 9)
- CHRNA9 (cholinergic receptor nicotinic alpha 9 subunit)
- ULBP2 (UL16 binding protein 2)
- TEDC2 (tubulin epsilon and delta complex 2)
- IGLV1-44 (immunoglobulin lambda variable 1-44)
- BTF3P12 (basic transcription factor 3 pseudogene 12)
- CILK1 (ciliogenesis associated kinase 1)
- LTC4S (leukotriene C4 synthase)
- TSPOAP1 (TSPO associated protein 1)
- RTL8A (retrotransposon Gag like 8A)
- DDX54 (DEAD-box helicase 54)
- PTTG3P (pituitary tumor-transforming 3, pseudogene)
- GABRA2 (gamma-aminobutyric acid type A receptor subunit alpha2)
- USB1 (U6 snRNA biogenesis phosphodiesterase 1)
- KLF1 (KLF transcription factor 1)
- MXD3 (MAX dimerization protein 3)
- IDI2-AS1 (IDI2 antisense RNA 1)
- IL11RA (interleukin 11 receptor subunit alpha)
- DDX60 (DExD/H-box helicase 60)
- CNTLN (centlein)
- FAM53B (family with sequence similarity 53 member B)
- VPS33A (VPS33A core subunit of CORVET and HOPS complexes)
- ZDHHC18 (zDHHC palmitoyltransferase 18)
- PDGFRL (platelet derived growth factor receptor like)
- A2M (alpha-2-macroglobulin)
- ARL15 (ARF like GTPase 15)
- BEND5 (BEN domain containing 5)
- PAQR4 (progestin and adipoQ receptor family member 4)
- LILRA6 (leukocyte immunoglobulin like receptor A6)
- AMIGO2 (adhesion molecule with Ig like domain 2)
- DENND5B (DENN domain containing 5B)
